5230742
Homo sapiens, DSigDB

Evidence: expression signature from Connectivity Map microarrays

Up in MCF7 cells (7):
NPIPB5, NPIPB3, NPIPB11, NPIPB4, LOC613037, CYP1B1, CYP1A1
